Gene list: Subtype Clinicopathologic Features Venus GSE154550 1
Species: Mus musculus
Database: Enrichr library RNAseq Automatic GEO Signatures Mouse
Study: GSE154550
Set type: genes differentially expressed between conditions of a GEO RNA-seq study

Up-regulated or higher (250):
2310022B05Rik, Aak1, Abca5, Acot9, Acsl4, Adamts1, Agfg1, Ago1, Ahnak, Aida, Ajuba, Alcam, Aldh18a1, Amot, Ankrd27, Ankrd50, Apaf1, Apela, Apobec1, App, Areg, Arhgef2, Arhgef5, Arid4b, Arl6ip5,
Arsg, Ash1l, Asxl1, Atxn1l, Baz1a, Bbx, Bod1l, Bptf, Btbd7, Cachd1, Capn5, Cast, Cbfa2t2, Cbl, Cbr3, Ccl7, Cd276, Cd2ap, Cd44, Cd63, Cd9, Cdc42se2, Cep162, Cep170, Cep192,
Cep350, Cgn, Chd7, Chml, Clasp1, Colgalt1, Crtap, Csf1, Csnk1g1, Cstb, Ctnnal1, Ctps1, Dhrs9, Dlg5, Dsp, Dusp16, Dusp4, Eda2r, Eeig2, Egr2, Elovl7, Emp2, Entpd2, Ep300, Epb41l1,
Epb41l2, Epn2, Eps8, F11r, Fam117b, Fam193a, Fat1, Fhdc1, Flna, Foxj2, Gan, Gask1a, Gemin4, Gemin5, Gls, Gm10052, Gm6483, Gm7334, Gm7694, Gmip, Gsta1, Gstp2, Haus8, Hivep1, Hivep2,
Ice1, Idua, Ier5, Igsf1, Il10rb, Iqce, Iqgap1, Irf6, Itga5, Itpripl2, Jade3, Jmjd1c, Kat6a, Kdm1a, Kdm5a, Kmt2a, Lamc1, Large1, Lcor, Lepr, Lgals3, Lif, Lmo4, Lpar2, Lrrfip1,
Luzp1, Lynx1, Map3k1, Map4k4, Mapt, Pcm1, Mdn1, Mideas, Mob3a, Morc2a, Mpeg1, Mrtfb, Msi2, Myo5a, Myo7a, Naip2, Nbeal1, Ncoa5, Ncoa7, Nedd9, Nfkb2, Nrg1, Nsd2, Nup153, Olfm2,
Onecut1, Osbpl3, Pawr, Pdlim1, Pea15a, Phf3, Phip, Pik3c2b, Plekha5, Plxnd1, Pmepa1, Pogk, Pou2f1, Ppfibp1, Ppp1r12a, Prkca, Prkx, Prob1, Prrg4, Ptp4a3, Pvr, Raet1e, Rbbp8, Relb, Rest,
Rhoq, Ro60, Rock2, Rph3al, Rps15a, Rps6ka3, Rragd, Rtn4, S100a11, Sacs, Sall2, Samd4, Serpina7, Serpinb6b, Setd7, Sh3pxd2b, Sirpa, Slc24a3, Slc25a24, Slc30a4, Slc39a4, Slc7a7, Slpi, Smad3, Smarcc1,
Smg1, Snx18, Socs5, Sorbs2, Spats2l, Specc1, Spire1, Sprr1a, St6gal1, Steap2, Svil, Tanc1, Tbl1x, Tcaf1, Tes, Thap2, Tjp2, Tmem209, Tmem65, Tmsb10, Tnfrsf10b, Tns3, Tpm4, Tpr, Traf3,
Trim56, Trip10, Ttll7, Tubb2b, Ubd, Unc13b, Utrn, Vcl, Wasf2, Wdr44, Zbtb10, Zbtb20, Zbtb42, Zfhx4, Zfp292, Zfp40, Zfp507, Zfp568, Zfp609, Zfp61, Zfp646, Zfp704, Zfyve16, Zkscan1, Zmat3

Down-regulated or lower (250):
Ndufs8, Tst, Selenoo, Pdzrn3, Apoc4, Gm9978, Ces2c, Efr3b, Notum, Mup5, Fcgrt, Haao, Pecr, Gch1, Ivd, Lect2, mt-Nd3, Ndufs5, Mpst, Hpd, Snhg11, Nlrp6, Gda, Rnf167, Tpm2,
Mup-ps12, Cyp4f15, Cyp27a1, Cox5b, Blvrb, Nkd1, Prodh, Rec8, Tmem134, Prodh2, Wdtc1, Mpzl2, Arhgef15, Abcg5, Ebpl, Tex264, Eva1a, Ndrg2, Slc1a2, Cyp1a2, Tlcd2, Orm1, Slc22a7, Fabp2, Akr1c6,
Sulf2, Mief2, Fitm2, Gstt2, BC089597, Abcg8, Pxmp2, Ang, Apoc1, Kif26b, Hebp1, Mup-ps14, Ccs, Slco1b2, Bcat2, Slc29a1, Lcat, Atp8b5, Serpina3m, Tmem205, Saa4, Glul, Lipg, Ildr2, Slc25a10,
Ahcy, Pex16, Bco2, Isoc2a, Atg101, Mgll, Cyp2c37, Acaa1b, Chchd10, Rab43, Fetub, Teddm2, Ndufa13, Slc60a2a, Cisd1, Cyp2e1, Inmt, Sp5, Dera, Slc22a1, Mup-ps10, Aldh4a1, Ca5a, Themis, Gne,
Adgrg2, Uqcr10, Gcdh, Gstt3, Bckdhb, Glrx5, Nxpe2, Mup2, Mcm10, Aldh1l1, Pex11a, Peds1, Rbpms2, Ccdc157, Decr2, Ypel3, BC024139, Rnase4, Gnat1, Gpcpd1, Tmem86b, Apon, Npr2, Alad, Acy3,
Pfkfb1, Slc25a45, Nr1i3, Sardh, Clcn2, Atp5f1d, Fdx1, Coasy, Cyp2d40, Mcrip2, Grhpr, Tnfaip8l1, Pon1, Fitm1, Tmem14c, Abhd14b, Dcxr, Gbp11, Thnsl2, Cyp2b13, Clstn3, Slc16a13, Cib2, Nlrp12, Cyp2d26,
Tmem120a, Fmo1, Slc16a10, Slc46a3, Slc12a7, Mfn2, Eeig1, Rbp4, Mfsd2a, Sdhb, Sema5b, Pink1, Cyp2c38, RP23-220F20.2, Amacr, Gpt, Ccdc107, Fgf1, Olig1, Slc22a3, Mafb, Irx1, Irag1, Csrp3, Upp2,
Cyp3a59, Spp2, Pigp, Slc13a3, Ppm1k, Slc27a5, Gabbr2, Gstt1, Rgn, Asgr1, Pnldc1, Axin2, Cyp3a25, Iah1, Pfkfb3, Dhrs1, Fgl1, Urah, Cyp2b9, Mup-ps16, Sult1b1, Echdc3, Spc24, Tbx3, Gulo,
Oat, Pgm3, Ces1b, Apoe, Uck1, Gatd3a, Mogat1, Gpat4, Etnk2, Ugt1a1, 9030619P08Rik, Ttc36, Acaa1a, Pmm1, Slc6a12, Gabrb3, Cyp2c50, Cyp2d22, Rhbg, Gm38392, Timm13, Mrps34, Rdh16, Galt, Aspscr1,
Ddt, Slc13a4, Bphl, Adhfe1, Alas2, Lgr5, Slc37a4, Gnai1, Erg28, Rmdn3, Lhpp, Gchfr, Tlr12, Mpc2, Il1r1, Ociad2, Ak2, Cyp2d37-ps, Fah, Aldh2, Slc16a11, Gstk1, Acot11, Ccdc85b, Hyi
